Organism: Homo sapiens
Source: Enrichr library RNA-Seq Disease Gene and Drug Signatures from GEO
Set type: genes differentially expressed between conditions of a GEO RNA-seq study
Resource: http://www.ncbi.nlm.nih.gov/geo/

Up-regulated or higher (496):
ABCC4, ABCC5, ABHD12, ABHD2, ABHD4, ABLIM1, ACER2, ACSS1, ACTN4, ADAM10, ADGRF1, ADIRF, AGPAT2, AGRN, AGXT, AHNAK, ALDH1A3, ALDH3B1, ALDH3B2, ALPG, ALPP, ALS2CL, AMFR, AMOT, AMOTL1,
AMOTL2, ANKRD13A, ANPEP, ANXA11, ANXA4, ANXA8, ANXA8L1, AOC1, AOPEP, AP000769, APLP2, APMAP, APP, AQP3, ARCN1, ARF4, ARHGAP23, ARHGAP29, ARHGEF12, ARHGEF28, ARID5B, ARRB1, ASAH1, ASS1, ATG9B,
ATP13A3, ATP2A3, ATP6V1B1, ATP8B1, AZIN1, B2M, B4GALT5, BAG1, BCAM, BCAS1, BCL6, BCL9L, BICDL1, BICDL2, BKGD, BMF, BMP1, BMP3, BPIFB1, BTG1, C1GALT1C1, C1orf116, C1QTNF6, C6orf132, CALCOCO1,
CALM1, CAMK2G, CAMK2N1, CAPN1, CAPN2, CAPN5, CASP14, CAST, CASTOR3P, CAV1, CAVIN1, CBX6, CCDC6, CCDC80, CCNG2, CCNL2, CD164, CD24, CD59, CD82, CD9, CDA, CDC42EP3, CELSR2, CES2,
CFD, CFLAR, CHD3, CHMP4B, CILK1, CIRSR, CITED2, CLDN4, CLINT1, CLIP4, CLU, COPA, CPAMD8, CRABP2, CREB3L2, CREBZF, CRIM1, CRIP2, CTD-2545G14, CTDSP2, CTDSPL, CTNND1, CTSA, CTSD, CTSH,
CTSV, CUL4B, CXXC5, CYBRD1, CYP4B1, CYP4F3, CYRIA, DAG1, DAPK1, DAZAP2, DDR1, DDX17, DENND4C, DEPP1, DNAJB2, DOCK11, DOCK8, DPH1, DPM2, DSP, DSTN, DTX4, EEIG1, EFEMP1, EFHD1,
EFNA1, EGFR, EHF, EIF4A2, EIF4EBP2, ELF3, EPHX1, EPPK1, EPS8, EPS8L1, EPS8L2, ERBB2, ERBB3, ERMP1, ESYT2, FAM114A1, FBLN1, FBP1, FBXO32, FGFR3, FNDC3B, FOSL2, FOXO3, FRK, FSTL1,
FTH1, FXYD3, GABARAPL1, GABRE, GABRP, GALM, GATA2, GBP2, GCC2, GLUL, GNAQ, GOLGA2, GOLGA3, GOLGA4, GOLGB1, GPC1, GPR78, GPRC5A, GPRC5B, GRAMD2A, GRN, GSN, GSTK1, GTF2I, GTF2IP4,
HACD2, HBP1, HDAC5, HDLBP, HLA-E, HPS5, HSPA1B, HSPB1, HSPG2, ICAM1, IDH1, IDS, IGFBP3, IGFBP5, INHBB, ISYNA1, ITM2B, JDP2, JUND, JUP, KCP, KDM2A, KIF13B, KLF5, KLF8,
KLHL24, KLK5, KLK6, KRT13, KRT15, KRT16, KRT18, KRT19, KRT4, KRT5, KRT8, KTN1, L1CAM, LAMA4, LAMA5, LAMB2, LAMP2, LAPTM4A, LCN2, LENG8, LGALS3, LIMA1, LIMK2, LITAF, LMO7,
LOXL4, LPCAT3, LRP10, LTBP3, LY6D, LY6E, MAB21L4, MAGED1, MAGED2, MAL, MAML2, MAN1A1, MB, MBD2, MCF2L, MEGF6, MFGE8, MFSD1, MGP, MISP, MKRN1, MT-ATP6, MT-CO2, MT-CO3, MT-ND1,
MT-ND2, MT-ND3, MT-ND4, MT-ND4L, MT-ND5, MT-ND6, MTA3, MTATP6P1, MTND4P12, MTRNR2L1, MTRNR2L10, MTRNR2L12, MTRNR2L4, MTRNR2L6, MTRNR2L8, MUC1, MUC16, MUC20, MVP, MYH14, MYH9, MYL6, MYO6, MYOF, NABP1,
NADK, NBPF14, NBR1, NCOA4, NEBL, NECTIN1, NEDD9, NFE2L1, NHERF1, NOTCH2, NPEPPS, NR2F2, NSD3, NTN4, NUMA1, OAT, OBSL1, OCLN, OLFML3, OS9, OSBPL7, OTUD1, PABPC4, PADI1, PAQR7,
PARD6B, PATJ, PBX1, PCSK5, PDE4DIP, PDLIM1, PDP2, PDS5B, PDXK, PERP, PIEZO1, PIK3C2B, PIK3IP1, PILRB, PINK1, PKN2, PLAAT3, PLEKHA7, PLEKHF2, PLK2, PLS3, PLXNB1, PLXNB2, PNPLA2, POR,
PPL, PPM1H, PPP1R13L, PPT1, PRSS22, PRSS23, PSAP, PSCA, PTGES, PTGIS, PTK7, PTPRH, PTPRK, PTPRU, PTTG1IP, QARS, QPRT, RAB11FIP1, RAB11FIP4, RAB5B, RABGAP1L, RALBP1, RALGPS2, RARRES1, RASSF5,
REPIN1, RGL1, RHOV, RHPN2, RIPK4, RNF144B, RPS6, RTN3, RXRA, S100A10, S100A11, SASH1, SAT1, SCAMP2, SCD5, SCNN1A, SCPEP1, SELENOP, SEMA5A, SERINC1, SERPINB5, SEZ6L2, SGPL1, SGPP1, SH3GLB2,
SKAP2, SKIL, SLC12A2, SLC29A3, SLC2A3, SLC39A7, SLC44A2, SLC7A6, SLC9D1, SLCO3A1, SORT1, SOX4, SP6, SPINT1, SPNS2, SPP1, SPTAN1, ST13, ST14, STARD13, STAT2, STAT3, STEAP4, STK26, STK38,
STRA6, STS, SUSD6, SVIL, SYNE2, SYNPO, SYTL2, TAB3, TACC1, TACSTD2, TAPBP, TBC1D1, TFPI2, TGFBI, TGOLN2, TIMP2, TIMP3, TINAGL1, TINCR, TKT, TM9SF2, TMBIM1, TMBIM6, TMC4, TMC5,
TMED3, TMED4, TMEM127, TMEM139, TMEM165, TMEM45B, TMEM59, TMEM94, TMOD3, TMPRSS2, TMPRSS4, TMT1A, TNFAIP2, TNFSF10, TNS1, TNS3, TOB1, TP53INP1, TPM1, TRAFD1, TRIM16, TRIM29, TRIM56, TSC22D3, TSPAN1,
TTC3, TTC7A, TUFT1, TXNIP, UBE2D1, UBE2H, UBL3, UCP2, UPK2, VGLL1, VGLL3, VSIR, VTCN1, WNT7B, WWC1, YPEL3, YPEL5, ZBED10P, ZKSCAN1, ZNF185, ZNFX1

Down-regulated or lower (497):
TRAP1, CALB2, ACLY, NAP1L1, RPL7L1, DDIT4, IL33R, COTL1, ASNS, CD44, TTLL12, RPS2, DYNC1H1, FARSB, TRIM16L, DMBT1, YWHAZ, AP2M1, MCM7, NIPSNAP2, LCP1, EIF2S2, MAT2A, NOP56, MKI67,
ACTN1, MIF, ACTR2, HSPA4, UCHL1, LSM4, HNRNPF, COLGALT1, PTMA, EEF1G, PGD, RPL35A, UBASH3B, RRM2, HNRNPK, CYC1, MTHFD2, RPS23, RPL13A, PAICS, RAC1, AHSA1, HSPA9, RPL37, BTF3,
EIF5A, ITGB5, UBB, ATP2A2, RPS17, FUT8, DNAJC10, PTGFRN, XRCC6, VDAC1, ILF3, LOXL1, KPNA2, HAT1, MYBL2, EPRS1, ATP1B1, HSPE1, TAGLN2, PSMD1, NQO1, SNU13, GPI, HSPA5, PSMC3,
SLC35F2, RPS3A, EMP1, ITGB1, MCM3, ANXA5, GAPDH, SEMA4B, SRXN1, TSC22D1, TOMM40, EEF1D, YWHAG, SLCO4A1, TFRC, DPYSL2, SLC7A1, SLC25A5, LARP1, RPS4X, EIF3E, CCT5, CEACAM6, YWHAB, VARS1,
PXDN, PGK1, HDGF, RPS11, PPP1R14B, CD46, RPL35, ATF4, HNRNPU, DUSP4, DHX9, OSMR, LDHB, NME2, CCND1, GSTP1, TUBA1C, TUBB, FKBP1A, IARS1, SLC7A11, FAM120A, DHRS2, ABCC3, NUCKS1,
PKM, HMGA1, RPLP0, CAPRIN1, UGDH, HK1, FSCN1, SACK1H, RPL23A, RPS16, XPO1, FUS, EIF3C, IRAK1, PHB1, NARS1, GPT2, TXNDC5, PRKDC, SCRIB, ATP5MC3, ANKRD11, HSPD1, RPS8, EEF2,
PTPN11, SULF2, MAL2, EIF3I, SSR3, CCT3, CTNNB1, LMNB2, YBX3, PCDH1, MALL, RPL39, PTBP1, PPIA, RHOF, CARD11, CTSC, SLC25A3, EIF4H, RAI14, LPCAT1, GIPC1, HNRNPD, SMARCA4, AP2B1,
S100A9, RACK1, YARS1, PECAM1, MGST1, LBR, CCT7, SLC1A5, CALM2, DDX5, NME1, FTL, EIF4G1, RPL27, RAN, SLC45A3, ATIC, SET, ERRFI1, OLA1, USP5, ABCC1, RPS25, ITPR3, PGAM1,
DKC1, RPL6, RPS3, YWHAQ, CBX5, RPL28, HSPH1, PTGES3, TUFM, TPX2, RPL19, PRNP, ITGA2, RPL7, TPT1, TRIB1, PRRC2A, RPL15, RPL4, ECT2, CKAP5, RPS14, HNRNPA3, HYOU1, CYCS,
RPLP1, H1-0, HNRNPA2B1, ATXN2L, ZFHX3, HS6ST2, SF1, STRAP, XPO6, PPM1G, IPO7, SPINT2, XPOT, FBL, CAP1, STK24, YBX1, HNRNPA1, TXNRD1, STIP1, PHLDA1, TBL1XR1, NUCLEOLIN, PKN1, EIF5,
ADGRF5, DHCR7, ANP32B, IPO5, KPNB1, PA2G4, MCFD2, HMGA2, AKR1B1, BZW1, HNRNPR, RPS15A, NPM1, EZR, RPL3, SHMT2, CCT2, PHGDH, SLC3A2, EIF3D, MAPK13, PODXL, AHCYL1, PRMT1, AKR1C1,
IARS2, CFL1, SFPQ, HNRNPC, ATP1A1, PABPC1, TGM2, APOBEC3C, ALDH3A2, TMED10, CBX3, NUP210, PMEPA1, ILF2, ASPH, MARCKS, NCKAP1, LARS1, ALCAM, RDH11, SREBF1, LRPPRC, SCD, ACSL3, SSRP1,
HPCAL1, RPS7, LRRC59, RPS19, AHCY, OAZ1, STC2, SFRP1, NONO, EPHA2, U2AF2, ETV5, ATP5PB, TOP1, GANAB, ERO1A, FADS1, NACA, SIPA1L1, CS, SYNCRIP, FASN, RPS10, PSAT1, MDH2,
PPA1, SBF1, HNRNPL, QSOX1, PUF60, PPIF, ITGA3, ANLN, CSTB, NCAPD2, TMSB4X, DCBLD2, RTN4, GNA12, MBOAT7, ITGB4, SLC43A3, NAMPT, ALDOA, TAF15, CLIC1, NCOR2, RBMX, HMGB1, GNAS,
PFN1, PPP2R5C, EEF1A1, SLC7A5, NUP205, HNRNPM, CNOT1, LRRC8D, GSPT1, RCN1, CSDE1, HIF1A, HSPA8, EML4, GCLM, SMC4, UBC, YWHAE, ARF3, EIF4G2, EIF4A1, PSMD2, H2AZ1, LMNA, RPL41,
TOP2A, CLTC, EWSR1, HDAC2, MPRIP, EIF3B, RPL21, CHCHD2, ENO1, AKR1B10, RAD23B, MAP4K4, TMEM184B, SLC38A1, ACSL5, SNRPB, NACC1, TXN, TUBB4B, CCT4, HSP90AB1, RPL32, PRDX1, RPL17, AKR1C3,
NSD2, RPL23, MTHFD1, RPL8, HNRNPAB, TPM3, SERPINE2, TCP1, RPL12, RPL24, RUVBL2, BCL2L1, NDRG1, TMED5, RPL18, CKAP4, GATAD2A, RCC2, PDIA6, RPL18A, METTL9, KRT7, S100A6, SERBP1, HKDC1,
RPL10, EPCAM, FKBP4, FLNA, PRPF8, COL6A1, TARS1, G6PD, ATP5F1B, SRSF3, SLC38A2, RPS18, NFE2L3, SLC20A1, XRCC5, MARS1, RPS12, AMD1, SRSF1, ACTB, MAGEA4, C1QBP, TRIB3, DDX21, SLC6A6,
PYGB, DUSP5, CCT6A, NOTCH3, ATP5F1A, GALNT10, POLD2, GARS1, ANO1, TPI1, VCP, TRIB2, DUSP6, RPL7A, ETV4, CDCP1, RPL5, RANGAP1, GHITM, PTP4A2, AKR1C2, NDC1, LDHA, PCNA, TUBA1B,
PRPF19, LDLR, PCBP2, HMGCS1, ITGA6, SLC25A6, IGF2R, G3BP1, POGLUT3, S100A16, TRIM28, CCNB1, HSP90AA1, CSE1L, PDIA4, SEC61A1, MSN, SELENOI, RPS24, NAA50, MYC, SUMF2

Gene set: WZ4002 NSCLC-Parental PC9 24hrs GSE75602
Study: GSE75602
